# CPC012 VCAP 6H-BRD-K71935468-10.0

Organism: Homo sapiens
Source: Enrichr library LINCS L1000 Chem Pert
Set type: genes differentially expressed after treatment with a drug or compound
Resource: https://clue.io/

Up-regulated or higher (49):
MNAT1 RHOV GOLGB1 NREP RIGI RRP8 ALPK3 CLTA ARHGAP28 ADH5 SORBS3 STXBP2 CCR9 CHRDL1 NOTCH1 TMCO1 COX7A2 ANK1 AKAP8L ADAM10 RBM15B ATP2B1 PHGDH GNB5 ABCC2
ASMT TFDP1 CD40 MELK EP400 BATF SKIC2 PPP6R1 CNTN1 HSPH1 ABL1 CCL25 BSPRY NAXD FBXL12 AKT1 EI24 C5 FN1 AURKA APOE COX7B CA12 EDA

Down-regulated or lower (18):
- ANAPC5 (anaphase promoting complex subunit 5)
- HEXB (hexosaminidase subunit beta)
- NRP1 (neuropilin 1)
- COPB2 (coat protein complex I subunit beta 2)
- ATXN2L (ataxin 2 like)
- PDZK1 (PDZ domain containing 1)
- LINC01565 (long independently transcribed non-coding RNA 1565)
- NOP14-AS1 (NOP14 antisense RNA 1)
- CDK10 (cyclin dependent kinase 10)
- ABCE1 (ATP binding cassette subfamily E member 1)
- ACTR5 (actin related protein 5)
- CLEC10A (C-type lectin domain containing 10A)
- DDX3X (DEAD-box helicase 3 X-linked)
- ZNF148 (zinc finger protein 148)
- RECK (reversion inducing cysteine rich protein with kazal motifs)
- MAPKAPK2 (MAPK activated protein kinase 2)
- ALOX5 (arachidonate 5-lipoxygenase)
- FEV (FEV transcription factor, ETS family member)
